Organism: Homo sapiens
Source: Harmonizome dataset LINCS L1000 CMAP Signatures of Differentially Expressed Genes for Small Molecules
Set type: small molecule perturbation
Association: gene-small molecule associations by differential expression of gene following small molecule perturbation
Measurement: gene expression by L1000 assay

Increased expression (38):
- IFITM1 (interferon induced transmembrane protein 1)
- 1060P11.3
- SLC47A1 (solute carrier family 47 member 1)
- KRT13 (keratin 13)
- SERPINF1 (serpin family F member 1)
- MBP (myelin basic protein)
- SMAD3 (SMAD family member 3)
- MSMB (microseminoprotein beta)
- RETREG1 (reticulophagy regulator 1)
- ANOS1 (anosmin 1)
- IFI6 (interferon alpha inducible protein 6)
- GPRC5A (G protein-coupled receptor class C group 5 member A)
- VCAM1 (vascular cell adhesion molecule 1)
- UCP2 (uncoupling protein 2)
- KDM5D (lysine demethylase 5D)
- DDX3Y (DEAD-box helicase 3 Y-linked)
- HPGD (15-hydroxyprostaglandin dehydrogenase)
- HLA-F (major histocompatibility complex, class I, F)
- HLA-C (major histocompatibility complex, class I, C)
- UGCG (UDP-glucose ceramide glucosyltransferase)
- MTSS1 (MTSS I-BAR domain containing 1)
- IRF9 (interferon regulatory factor 9)
- CD9 (CD9 molecule)
- ISG15 (ISG15 ubiquitin like modifier)
- PRAME (PRAME nuclear receptor transcriptional regulator)
- IFIT1 (interferon induced protein with tetratricopeptide repeats 1)
- AQP3 (aquaporin 3 (Gill blood group))
- P4HTM (prolyl 4-hydroxylase, transmembrane)
- LGALS3BP (galectin 3 binding protein)
- EGFL6 (EGF like domain multiple 6)
- APPBP2 (amyloid beta precursor protein binding protein 2)
- RPS4Y1 (ribosomal protein S4 Y-linked 1)
- STAT1 (signal transducer and activator of transcription 1)
- LITAF (lipopolysaccharide induced TNF factor)
- DDIT4 (DNA damage inducible transcript 4)
- GDF15 (growth differentiation factor 15)
- EZR (ezrin)
- PSMB8 (proteasome 20S subunit beta 8)

Decreased expression (49):
- AKR1B10 (aldo-keto reductase family 1 member B10)
- ALB (albumin)
- AZGP1 (alpha-2-glycoprotein 1, zinc-binding)
- BHLHE41 (basic helix-loop-helix family member e41)
- CA2 (carbonic anhydrase 2)
- CCND1 (cyclin D1)
- CCND2 (cyclin D2)
- CILP (cartilage intermediate layer protein)
- COQ8A (coenzyme Q8A)
- CRISP3 (cysteine rich secretory protein 3)
- CXCL12 (C-X-C motif chemokine ligand 12)
- DKK1 (dickkopf Wnt signaling pathway inhibitor 1)
- DKK3 (dickkopf Wnt signaling pathway inhibitor 3)
- DPYSL3 (dihydropyrimidinase like 3)
- DSG1 (desmoglein 1)
- EPHB2 (EPH receptor B2)
- FABP7 (fatty acid binding protein 7)
- FGFR1 (fibroblast growth factor receptor 1)
- HMGA2 (high mobility group AT-hook 2)
- HOMER1 (homer scaffold protein 1)
- IER3 (immediate early response 3)
- IGFBP3 (insulin like growth factor binding protein 3)
- JAG1 (jagged canonical Notch ligand 1)
- JMJD6 (jumonji domain containing 6, arginine demethylase and lysine hydroxylase)
- KTN1 (kinectin 1)
- MARCKS (myristoylated alanine rich protein kinase C substrate)
- MFAP5 (microfibril associated protein 5)
- MGLL (monoglyceride lipase)
- NES (nestin)
- NRN1 (neuritin 1)
- OXTR (oxytocin receptor)
- PADI2 (peptidyl arginine deiminase 2)
- PELI1 (pellino E3 ubiquitin protein ligase 1)
- PLN (phospholamban)
- PROM1 (prominin 1)
- PRSS2 (serine protease 2)
- PRSS3 (serine protease 3)
- PTHLH (parathyroid hormone like hormone)
- REG3A (regenerating family member 3 alpha)
- SCG5 (secretogranin V)
- SERPINE1 (serpin family E member 1)
- SFRP1 (secreted frizzled related protein 1)
- SNAI2 (snail family transcriptional repressor 2)
- SOX9 (SRY-box transcription factor 9)
- SPINK1 (serine peptidase inhibitor Kazal type 1)
- TUBB2A (tubulin beta 2A class IIa)
- VCAN (versican)
- XIST (X inactive specific transcript)
- ZBTB18 (zinc finger and BTB domain containing 18)

Gene list: BRD-U70626184_BI-2536_HA1E_24_h_1.11_um
